Organism: Homo sapiens
Source: Harmonizome dataset Tahoe Therapeutics Tahoe 100M Perturbation Atlas
Set type: drug perturbation
Association: gene-drug perturbation associations by differential expression of gene following drug perturbation
Measurement: gene expression by RNA-seq

Increased expression (100):
- AKAP12 (A-kinase anchoring protein 12)
- EEF2 (eukaryotic translation elongation factor 2)
- PLCB1 (phospholipase C beta 1)
- HSP90B1 (heat shock protein 90 beta family member 1)
- DNAJC5 (DnaJ heat shock protein family (Hsp40) member C5)
- FMN1 (formin 1)
- FLNB (filamin B)
- DTNA (dystrobrevin alpha)
- GRB10 (growth factor receptor bound protein 10)
- KMT2C (lysine methyltransferase 2C)
- HSP90AB1 (heat shock protein 90 alpha family class B member 1)
- NKD1 (NKD inhibitor of Wnt signaling pathway 1)
- P4HB (prolyl 4-hydroxylase subunit beta)
- RPS6 (ribosomal protein S6)
- PABPC1 (poly(A) binding protein cytoplasmic 1)
- FRMD5 (FERM domain containing 5)
- NPM1 (nucleophosmin 1)
- PTGES2 (prostaglandin E synthase 2)
- ANKRD17 (ankyrin repeat domain 17)
- ERC2 (ELKS/RAB6-interacting/CAST family member 2)
- BRD2 (bromodomain containing 2)
- EZR (ezrin)
- RPS27 (ribosomal protein S27)
- ZBTB20 (zinc finger and BTB domain containing 20)
- AK1 (adenylate kinase 1)
- DDIT4 (DNA damage inducible transcript 4)
- PCBP2 (poly(rC) binding protein 2)
- MKLN1 (muskelin 1)
- NCOR1 (nuclear receptor corepressor 1)
- CALR (calreticulin)
- KTN1 (kinectin 1)
- RPL36 (ribosomal protein L36)
- PRRC2C (proline rich coiled-coil 2C)
- KANSL1 (KAT8 regulatory NSL complex subunit 1)
- RPL31 (ribosomal protein L31)
- AGAP1 (ArfGAP with GTPase domain, ankyrin repeat and PH domain 1)
- IMMP2L (inner mitochondrial membrane peptidase subunit 2)
- MAP2K1 (mitogen-activated protein kinase kinase 1)
- ENO1 (enolase 1)
- NFAT5 (nuclear factor of activated T cells 5)
- JMJD1C (jumonji domain containing 1C)
- PTK2 (protein tyrosine kinase 2)
- EIF5B (eukaryotic translation initiation factor 5B)
- HUWE1 (HECT, UBA and WWE domain containing E3 ubiquitin protein ligase 1)
- ACTG1 (actin gamma 1)
- ANKHD1 (ankyrin repeat and KH domain containing 1)
- ITGB1 (integrin subunit beta 1)
- ITGA2 (integrin subunit alpha 2)
- GNPDA1 (glucosamine-6-phosphate deaminase 1)
- VMP1 (vacuole membrane protein 1)
- ARID4B (AT-rich interaction domain 4B)
- APLP2 (amyloid beta precursor like protein 2)
- NUCKS1 (nuclear casein kinase and cyclin dependent kinase substrate 1)
- RAB7A (RAB7A, member RAS oncogene family)
- AP3B1 (adaptor related protein complex 3 subunit beta 1)
- BIRC6 (baculoviral IAP repeat containing 6)
- GBE1 (1,4-alpha-glucan branching enzyme 1)
- SCD (stearoyl-CoA desaturase)
- RPS27A (ribosomal protein S27a)
- RPL11 (ribosomal protein L11)
- P4HA1 (prolyl 4-hydroxylase subunit alpha 1)
- AFDN (afadin, adherens junction formation factor)
- SQSTM1 (sequestosome 1)
- RACK1 (receptor for activated C kinase 1)
- PTPRG (protein tyrosine phosphatase receptor type G)
- MYCBP2 (MYC binding protein 2)
- LPP (LIM domain containing preferred translocation partner in lipoma)
- HELZ (helicase with zinc finger)
- ASPH (aspartate beta-hydroxylase)
- RPL8 (ribosomal protein L8)
- FHIP1A (FHF complex subunit HOOK interacting protein 1A)
- ANKRD11 (ankyrin repeat domain 11)
- RUNX1 (RUNX family transcription factor 1)
- ZFAND3 (zinc finger AN1-type containing 3)
- HSPD1 (heat shock protein family D (Hsp60) member 1)
- HSP90AA1 (heat shock protein 90 alpha family class A member 1)
- RBPJ (recombination signal binding protein for immunoglobulin kappa J region)
- RPS23 (ribosomal protein S23)
- RPL35A (ribosomal protein L35a)
- FNDC3B (fibronectin type III domain containing 3B)
- SLC38A2 (solute carrier family 38 member 2)
- RPL37A (ribosomal protein L37a)
- MACF1 (microtubule actin crosslinking factor 1)
- RPS29 (ribosomal protein S29)
- MYH9 (myosin heavy chain 9)
- RERE (arginine-glutamic acid dipeptide repeats)
- RPL9 (ribosomal protein L9)
- DDX56 (DEAD-box helicase 56)
- MED13 (mediator complex subunit 13)
- RPL13A (ribosomal protein L13a)
- FTL (ferritin light chain)
- SPAG9 (sperm associated antigen 9)
- CSNK1A1 (casein kinase 1 alpha 1)
- RPL15 (ribosomal protein L15)
- TPR (translocated promoter region, nuclear basket protein)
- NAP1L1 (nucleosome assembly protein 1 like 1)
- CCNI (cyclin I)
- HSPA5 (heat shock protein family A (Hsp70) member 5)
- MYOF (myoferlin)
- ANXA2 (annexin A2)

Decreased expression (91):
- EXT1 (exostosin glycosyltransferase 1)
- HMGA2 (high mobility group AT-hook 2)
- VIM (vimentin)
- MT2A (metallothionein 2A)
- STC1 (stanniocalcin 1)
- TRIO (trio Rho guanine nucleotide exchange factor)
- GAPDH (glyceraldehyde-3-phosphate dehydrogenase)
- TPT1 (tumor protein, translationally-controlled 1)
- CDH13 (cadherin 13)
- PSD3 (pleckstrin and Sec7 domain containing 3)
- NDRG1 (N-myc downstream regulated 1)
- VCL (vinculin)
- NALF1 (NALCN channel auxiliary factor 1)
- B2M (beta-2-microglobulin)
- TMSB10 (thymosin beta 10)
- CXCL8 (C-X-C motif chemokine ligand 8)
- DIAPH2 (diaphanous related formin 2)
- ERO1A (endoplasmic reticulum oxidoreductase 1 alpha)
- EFNA5 (ephrin A5)
- SIPA1L3 (signal induced proliferation associated 1 like 3)
- MCL1 (MCL1 apoptosis regulator, BCL2 family member)
- RPL34 (ribosomal protein L34)
- RAB2A (RAB2A, member RAS oncogene family)
- KCNMA1 (potassium calcium-activated channel subfamily M alpha 1)
- EGFR (epidermal growth factor receptor)
- RPS19 (ribosomal protein S19)
- RABGEF1 (RAB guanine nucleotide exchange factor 1)
- DCBLD2 (discoidin, CUB and LCCL domain containing 2)
- MAP4K4 (mitogen-activated protein kinase kinase kinase kinase 4)
- RIGI (RNA sensor RIG-I)
- BTG1 (BTG anti-proliferation factor 1)
- MORF4L2 (mortality factor 4 like 2)
- LAMB3 (laminin subunit beta 3)
- RPS25 (ribosomal protein S25)
- ARID1B (AT-rich interaction domain 1B)
- RPS24 (ribosomal protein S24)
- INHBA (inhibin subunit beta A)
- PPFIA1 (PPFI scaffold protein A1)
- PARD3 (par-3 family cell polarity regulator)
- KMT2E (lysine methyltransferase 2E (inactive))
- EPS8 (EGFR pathway substrate 8, signaling adaptor)
- WSB1 (WD repeat and SOCS box containing 1)
- IGFBP3 (insulin like growth factor binding protein 3)
- PLOD2 (procollagen-lysine,2-oxoglutarate 5-dioxygenase 2)
- UBE2D3 (ubiquitin conjugating enzyme E2 D3)
- PDE10A (phosphodiesterase 10A)
- RPLP1 (ribosomal protein lateral stalk subunit P1)
- ADAMTS6 (ADAM metallopeptidase with thrombospondin type 1 motif 6)
- RPLP2 (ribosomal protein lateral stalk subunit P2)
- PRKCA (protein kinase C alpha)
- HDLBP (high density lipoprotein binding protein)
- SP100 (SP100 nuclear body protein)
- PGK1 (phosphoglycerate kinase 1)
- N4BP2L2 (NEDD4 binding protein 2 like 2)
- FN1 (fibronectin 1)
- AKT3 (AKT serine/threonine kinase 3)
- IGF2 (insulin like growth factor 2)
- TXNIP (thioredoxin interacting protein)
- HIPK2 (homeodomain interacting protein kinase 2)
- PTMA (prothymosin alpha)
- USP34 (ubiquitin specific peptidase 34)
- RPL26 (ribosomal protein L26)
- SMYD3 (SET and MYND domain containing 3)
- RPL23 (ribosomal protein L23)
- NAMPT (nicotinamide phosphoribosyltransferase)
- MBD5 (methyl-CpG binding domain protein 5)
- ZNF292 (zinc finger protein 292)
- PRELID2 (PRELI domain containing 2)
- RPS5 (ribosomal protein S5)
- PPFIBP1 (PPFIB scaffold protein 1)
- SBF2 (SET binding factor 2)
- ELL2 (elongation factor for RNA polymerase II 2)
- RPL38 (ribosomal protein L38)
- HNRNPA2B1 (heterogeneous nuclear ribonucleoprotein A2/B1)
- KIF5B (kinesin family member 5B)
- DSCAM (DS cell adhesion molecule)
- NAV2 (neuron navigator 2)
- RAD51B (RAD51 paralog B)
- PKM (pyruvate kinase M1/2)
- RBM39 (RNA binding motif protein 39)
- GSK3B (glycogen synthase kinase 3 beta)
- CTNNA1 (catenin alpha 1)
- MYO1E (myosin IE)
- CANX (calnexin)
- HNRNPC (heterogeneous nuclear ribonucleoprotein C)
- RTN4 (reticulon 4)
- FMNL2 (formin like 2)
- CD55 (CD55 molecule (Cromer blood group))
- SAMD4A (sterile alpha motif domain containing 4A)
- RPS8 (ribosomal protein S8)
- TXNRD1 (thioredoxin reductase 1)

Gene list: Abemaciclib_NCI-H596
Abemaciclib perturbation in NCI-H596 cell line (Tahoe Therapeutics)
